Organism: Homo sapiens
Source: Enrichr library LINCS L1000 Chem Pert
Set type: genes differentially expressed after treatment with a drug or compound
Resource: https://clue.io/

Up-regulated or higher (54):
- ABHD2 (abhydrolase domain containing 2, acylglycerol lipase)
- ACAA2 (acetyl-CoA acyltransferase 2)
- ADCY9 (adenylate cyclase 9)
- ADGRG1 (adhesion G protein-coupled receptor G1)
- ADRA1A (adrenoceptor alpha 1A)
- APOBEC3A (apolipoprotein B mRNA editing enzyme catalytic subunit 3A)
- ARFIP1 (ARF interacting protein 1)
- ARMC1 (armadillo repeat containing 1)
- ASB4 (ankyrin repeat and SOCS box containing 4)
- ATP2B1 (ATPase plasma membrane Ca2+ transporting 1)
- ATP2B2 (ATPase plasma membrane Ca2+ transporting 2)
- ATXN10 (ataxin 10)
- BBS4 (Bardet-Biedl syndrome 4)
- BCL6 (BCL6 transcription repressor)
- BCLAF1 (BCL2 associated transcription factor 1)
- BTBD2 (BTB domain containing 2)
- C11orf71 (chromosome 11 open reading frame 71)
- CCKBR (cholecystokinin B receptor)
- CCL18 (C-C motif chemokine ligand 18)
- CCT8 (chaperonin containing TCP1 subunit 8)
- CHGA (chromogranin A)
- CLSTN3 (calsyntenin 3)
- COL4A6 (collagen type IV alpha 6 chain)
- CTSE (cathepsin E)
- CYP1A2 (cytochrome P450 family 1 subfamily A member 2)
- CYTH1 (cytohesin 1)
- DNAJA2 (DnaJ heat shock protein family (Hsp40) member A2)
- EDA (ectodysplasin A)
- ELAVL4 (ELAV like RNA binding protein 4)
- ESR1 (estrogen receptor 1)
- FBXO24 (F-box protein 24)
- FGFR4 (fibroblast growth factor receptor 4)
- GOSR1 (golgi SNAP receptor complex member 1)
- HNF4A (hepatocyte nuclear factor 4 alpha)
- IL16 (interleukin 16)
- LAP3 (leucine aminopeptidase 3)
- LEPR (leptin receptor)
- LGI1 (leucine rich glioma inactivated 1)
- LMO4 (LIM domain only 4)
- MAPKBP1 (mitogen-activated protein kinase binding protein 1)
- NCK2 (NCK adaptor protein 2)
- NPHP4 (nephrocystin 4)
- NPM1 (nucleophosmin 1)
- PAGR1 (PAXIP1 associated glutamate rich protein 1)
- PATJ (PATJ crumbs cell polarity complex component)
- PCM1 (pericentriolar material 1)
- PHKB (phosphorylase kinase regulatory subunit beta)
- PMEPA1 (prostate transmembrane protein, androgen induced 1)
- PRCP (prolylcarboxypeptidase)
- PRDX1 (peroxiredoxin 1)
- RAP1GAP (RAP1 GTPase activating protein)
- SASH3 (SAM and SH3 domain containing 3)
- TRIM13 (tripartite motif containing 13)
- WIPF2 (WAS/WASL interacting protein family member 2)

Down-regulated or lower (128):
ABCA5, ABCA6, ABHD6, ACOT13, ADAM23, ADAMTS7, ADCK2, ADCY2, AICDA, ALDH3A1, ALDH3A2, ALDH7A1, ALOX12, ALX3, AMD1, ANKRD2, ANKRD27, APOA1, ARHGAP25, ARHGAP26, ARHGAP35, ARHGDIB, ARHGEF6, ARMC8, ASB1,
ATP6V0C, B3GALT1, BBS7, BCLAF1, BCR, BHLHE40, BOP1, BRD3OS, C2, CA14, CALU, CALY, CAPZB, CARMIL1, CCDC22, CD207, CD47, CD84, CD86, CDHR1, CENPS, CEP97, CFLAR, CHD5, CHRNA4,
CHRNG, CIB2, CLDN7, COL10A1, COL11A1, CPNE6, CRB1, CREB1, CREM, CYP3A43, DAXX, DCAKD, DIRAS3, DMAC2, DUSP3, EGFR, EHD3, EIF2B3, ELK4, ERLIN1, EXT2, FAM120A, FAM149B1, FDFT1, FOLH1,
FUBP1, GABBR1, GFI1B, GLRX, GPATCH3, GPR161, GPRASP3, GRM4, H2BC5, HFE, ID2, IGFALS, JPT2, LDLRAP1, LHX1, LSR, LYRM1, MROH9, MVB12B, NENF, NOSIP, NR2E3, NR3C1, NTRK2, OXCT1,
PIGB, POP4, PPWD1, PROS1, PRRC2C, PSME2, PUF60, PVR, PXN, RAC2, RPN1, SACK1E, SH3BP5, SLC37A4, SNX6, ST6GALNAC2, TCERG1, TFAP2A, TFDP1, TGFB2, TIMM17B, TM2D3, TMEM97, TRAPPC6A, UTP25,
XBP1, ZC2HC1C, ZNF512B

Set: CPC001 HCC515 24H-clobetasol propionate-10.0
